# STAT3 (DataSet_01_168)

Organism: Homo sapiens
Source: KnockTF
Method: differential expression after knockdown or knockout of a transcription factor or cofactor; direction is not given

Most changed genes, in the source's order (500):
ZNF554, GRAMD2A, KCNA2, MYO3B, KLF7, CTNNA2, BEGAIN, CASC2, ZNF875, CFAP58, CHKB, H4C13, TP53INP2, SARS1, TXNIP, H4C2, STS, RPP25L, DUSP2, PTGER4, MEI1, PPP6R1, CIAO2B, TAB2, TMED2,
CD47, WSB1, THRAP3, NUB1, GHITM, HSPA9, INSIG1, PRNP, TCEA1, GEM, IL1B, ACKR5, NFIL3, EGR1, EZR, IRF4, ZFP36, SRP72, CHSY1, NR4A3, H1-2, MAGOHB, SPINT2, SMPD4, EIF4EBP1,
TIPE1, IL21, MATR3, NDUFA11, ELP2, TSC22D3, UPF1, ANXA11, EIF4E2, RBM14-RBM4, NDUFA2, ANKRD40, BAALC-AS2, NUDC, TNFAIP3, NFE2L3, IAH1, IMPDH1, H3C4, ZSCAN18, DENND4B, SLC37A3, BCLAF1, H3C8, CTDSP2,
PIK3C2B, SYTL3, TRAF1, TXN2, ESF1, MNT, PHB1, CHUK, CPSF7, SMARCC2, FUS, HMGB1, CDK4, LPXN, MKRN1, ZRANB2, PTPRH, ARFGAP3, E2F4, TTC32, SOD2, SLC39A8, CD46, HDAC3, MTHFD2,
HIPK1, EIF5, SCO2, NBN, GADD45A, CPNE1, MAP3K1, H1-4, GOPC, TMUB1, PLAC8, HARS1, PEX14, PLET1, NDOR1, ITPA, RESF1, MRPL14, PJA1, HS6ST1, AIM2, DPP4, TBC1D13, FGD3, BRI3,
NELFE, TIPIN, KHDRBS1, NCOA3, DPEP3, GMIP, GLRX, SBF1, FLT3LG, PTGIR, BCAS2, NFKBIE, RCN2, TRAPPC5, NGRN, FBXW7, NOB1, URM1, SLC2A6, ACADVL, NCOR2, CYC1, RAB7A, MAT2A, NOL10,
ING3, MUS81, RIOK2, GKAP1, MID1IP1, LYAR, PSMD9, HNRNPDL, N4BP2L2, ARF1, USP15, FOS, GCFC2, BHLHE40, SLC25A11, LMF2, SAPCD2, SNRNP27, ADAM22, PHF5A, NCOA7, PTPN1, EXOSC7, XPO1, ZC3H15,
TSPYL2, MPHOSPH10, EEF1E1, SF3B3, HSP90B3P, ARL4C, IMP3, SEPHS1, LOC93622, FRAT2, PF4, MCCC1, NFE2L1, GBP2, COX6B1, MTERF3, SAT2, YTHDF1, TFB2M, HAX1, COPB2, RPP40, ZNF766, FRMD4B, ARRDC3,
CAPZA1, DUSP12, HECTD1, C19orf48P, NDUFV1, TRAM1, CCNE1, RRP8, BLVRA, IFRD2, MRPL39, S1PR4, EXOSC1, COMMD3, ZBTB17, CSTF1, ALG3, GRN, TRIAP1, SURF1, METTL5, HIGD1A, POLR2B, PRDX3, ZNF267,
PELP1, TGS1, RGS1, PRDM8, KRABD2, XKR8, POLR2H, POTEE, C2CD2, SMAP2, LAGE3, MRPS2, EGR4, KBTBD11, ZNF22, NDUFB6, RNF4, TIMM10B, DUSP6, PKN3, EIF3J, PRDX4, RPL7A, CHMP4A, C11orf24,
CTDNEP1, MRPS22, CYP51A1, UBE2Z, WNK1, RPS6KA5, LPIN1, TNFSF10, ANXA2, PTDSS2, MYCBP2, HDAC2, BOP1, LSM10, RAPGEF2, SOCS2, DPF2, ARMC1, UQCRC1, RPUSD2, CEBPD, RSL24D1, MEX3C, HPCAL1, TRMT10C,
PCID2, CD96, MPZL3, KLHDC4, STYXL1, CARS1, PCM1, PIR, TMBIM4, NACC1, FRAT1, CDCA8, DLK2, PDCD4, TARBP1, TAF1D, FAM167A-AS1, MUL1, HHLA2, NOC3L, YEATS2, SUSD3, MAK16, CASP4, KATNA1,
TSR1, SSR2, GARS1, DYNLT1, BBS5, LRRC57, TXNDC9, B4GALT3, LSM14A, MGA, RASA3, DDX19A, ARHGAP25, GLRX3, SLC2A14, PHLDA1, VIRMA, SF3A3, GIPC1, PURB, TRIP12, IL3, PILRB, SGK1, POLR3C,
STX6, AHR, LOC389033, TSEN54, LRP2, CLK3, ZBED5, ANAPC13, TINF2, GIMAP2, CISD1, MBD1, TRADD, PCK2, PNMA1, TMEM95, BLOC1S6, MSL3, ATAD1, ARPP19, DAPK3, NACC2, LOC100134713, SLC19A2, MGAT1,
RNF138, NDUFB5, MAF, PPRC1, ATP1A1, ZBTB7A, STAG2, POLR2E, NCR1, STK24, SIGMAR1, PLP2, HK1, MT1H, LOC145845, UNC45A, TNK2, NDUFA6, MEAF6, LAYN, TBPL1, PAM16, RAB5A, PSD, SEC11A,
PRDM1, SLC7A11, TP53BP2, CCDC174, MRPL10, TRAPPC4, MYG1, EIF2AK4, EMILIN2, BTAF1, TTPAL, EMC8, UBE2Q2, PCNP, MRPL9, SORL1, NICN1, HCN2, GTF3C2, ZNF326, SYNE2, RIOK3, THAP4, SMARCB1, PRAG1,
RRP9, TSLIG3A, KPNA3, NDE1, TIA1, SCARNA12, TSC22D4, DEXI, ASRGL1, NPM3, SLC75A1, DMAC2, PPP1R12A, PPP1R14A, CAAP1, CKS1B, ALDH16A1, TANGO2, ORMDL2, ECHS1, EIPR1, RPS20, IFITM4P, GNG10, SPICE1,
SDHC, HEBP2, SBNO2, EXOSC10, FIP1L1, CLASP2, CNN2, CCDC85B, MAP3K11, CMTM4, RNF220, MTDH, TRAPPC9, RAB35, NIBAN1, POLD2, ATP5F1D, TACO1, DDI2, MCRIP2, RNF38, NDUFA9, ERAP2, NOPCHAP1, MUTYH,
DDT, MALAT1, PPP3CA, METRN, CRLS1, GCSAM, WRNIP1, PTS, TOMM40, DHODH, PBX4, GNB1, ZNF511, EVL, UBE2M, RABGGTB, GIPC2, UBE2L3, NR2C2AP, PDCL3, PELO, COX11, TFAM, EXOC6, RNF146,
CMC2, RPP25, CHCHD4, PARP2, CUEDC2, LIMD1, PARP6, TPTE2P3, LRRC59, HSPA5, TXLNG, TRAPPC2L, HMGN3, CRBN, TGFBR2, TK1, EXTL3, CAPNS1, MALSU1, SLC38A7, CDK5RAP1, H4C8, LY6E, AKAP1, SLAMF6
